# CPC004 VCAP 6H-forskolin-10.0

Organism: Homo sapiens
Source: Enrichr library LINCS L1000 Chem Pert
Set type: genes differentially expressed after treatment with a drug or compound
Resource: https://clue.io/

Up-regulated or higher (64):
- ABCG1 (ATP binding cassette subfamily G member 1)
- AGK (acylglycerol kinase)
- AKAP13 (A-kinase anchoring protein 13)
- ALDOB (aldolase, fructose-bisphosphate B)
- AP3S2 (adaptor related protein complex 3 subunit sigma 2)
- APOE (apolipoprotein E)
- ASGR2 (asialoglycoprotein receptor 2)
- ASMT (acetylserotonin O-methyltransferase)
- ASRGL1 (asparaginase and isoaspartyl peptidase 1)
- BAX (BCL2 associated X, apoptosis regulator)
- BMS1 (BMS1 ribosome biogenesis factor)
- BNIP3L (BCL2 interacting protein 3 like)
- CAPG (capping actin protein, gelsolin like)
- CASP10 (caspase 10)
- CCN2 (cellular communication network factor 2)
- CCR9 (C-C motif chemokine receptor 9)
- CD84 (CD84 molecule)
- CDC14B (cell division cycle 14B)
- CDK6 (cyclin dependent kinase 6)
- CHRNG (cholinergic receptor nicotinic gamma subunit)
- COLGALT2 (collagen beta(1-O)galactosyltransferase 2)
- CPNE6 (copine 6)
- CUL4A (cullin 4A)
- DENND2D (DENN domain containing 2D)
- DKC1 (dyskerin pseudouridine synthase 1)
- DPP6 (dipeptidyl peptidase like 6)
- DSP (desmoplakin)
- EIF4E2 (eukaryotic translation initiation factor 4E family member 2)
- ELK4 (ETS transcription factor ELK4)
- ENDOU (endonuclease, poly(U) specific)
- EPS8 (EGFR pathway substrate 8, signaling adaptor)
- ETHE1 (ETHE1 persulfide dioxygenase)
- FBXO9 (F-box protein 9)
- GHRHR (growth hormone releasing hormone receptor)
- GLI2 (GLI family zinc finger 2)
- GLP2R (glucagon like peptide 2 receptor)
- GNB1L (G protein subunit beta 1 like)
- HEMK1 (HemK methyltransferase 1, mitochondrial release factors N(5)-glutamine)
- HLF (HLF transcription factor, PAR bZIP family member)
- HS3ST1 (heparan sulfate-glucosamine 3-sulfotransferase 1)
- IFT122 (intraflagellar transport 122)
- IL6ST (interleukin 6 cytokine family signal transducer)
- ITFG2 (integrin alpha FG-GAP repeat containing 2)
- ITGB3 (integrin subunit beta 3)
- KAT7 (lysine acetyltransferase 7)
- KHDRBS3 (KH RNA binding domain containing, signal transduction associated 3)
- LCOR (ligand dependent nuclear receptor corepressor)
- LINC00652 (long independently transcribed non-coding RNA 652)
- MAU2 (MAU2 sister chromatid cohesion factor)
- MMP2 (matrix metallopeptidase 2)
- NPBWR2 (neuropeptides B and W receptor 2)
- NR2F6 (nuclear receptor subfamily 2 group F member 6)
- PMP22 (peripheral myelin protein 22)
- PMPCA (peptidase, mitochondrial processing subunit alpha)
- PNLIPRP2 (pancreatic lipase related protein 2 (gene/pseudogene))
- PRY (PTPN13 like Y-linked)
- PYY (peptide YY)
- RARB (retinoic acid receptor beta)
- RFX5 (regulatory factor X5)
- RXYLT1 (ribitol xylosyltransferase 1)
- SESN1 (sestrin 1)
- ST3GAL6 (ST3 beta-galactoside alpha-2,3-sialyltransferase 6)
- URI1 (URI1 prefoldin like chaperone)
- ZYX (zyxin)

Down-regulated or lower (51):
- AASS (aminoadipate-semialdehyde synthase)
- ADCY9 (adenylate cyclase 9)
- ADSS2 (adenylosuccinate synthase 2)
- ARHGAP28 (Rho GTPase activating protein 28)
- ASPH (aspartate beta-hydroxylase)
- BBIP1 (BBSome interacting protein 1)
- BEX4 (brain expressed X-linked 4)
- BTN3A1 (butyrophilin subfamily 3 member A1)
- C2orf72 (chromosome 2 open reading frame 72)
- CA12 (carbonic anhydrase 12)
- CACTIN (cactin, spliceosome C complex subunit)
- CBFA2T2 (CBFA2/RUNX1 partner transcriptional co-repressor 2)
- CD40 (CD40 molecule)
- CEP68 (centrosomal protein 68)
- CHRDL1 (chordin like 1)
- CLCN7 (Cl-/H+ antiporter 7)
- CLEC4A (C-type lectin domain family 4 member A)
- CLU (clusterin)
- CNOT6 (CCR4-NOT transcription complex subunit 6)
- CTTN (cortactin)
- DBH (dopamine beta-hydroxylase)
- DDX39A (DExD-box helicase 39A)
- DTNA (dystrobrevin alpha)
- ENSA (endosulfine alpha)
- ERLIN1 (ER lipid raft associated 1)
- ETF1 (eukaryotic translation termination factor 1)
- GJB3 (gap junction protein beta 3)
- GNB5 (G protein subunit beta 5)
- GPATCH3 (G-patch domain containing 3)
- HAVCR1 (hepatitis A virus cellular receptor 1)
- IL22RA1 (interleukin 22 receptor subunit alpha 1)
- INTS3 (integrator complex subunit 3)
- ITGA2 (integrin subunit alpha 2)
- ITGA2B (integrin subunit alpha 2b)
- KCND3 (potassium voltage-gated channel subfamily D member 3)
- KCNK15 (potassium two pore domain channel subfamily K member 15)
- LZTS1 (leucine zipper tumor suppressor 1)
- MIA2 (MIA SH3 domain ER export factor 2)
- NAXD (NAD(P)HX dehydratase)
- NOTCH1 (notch receptor 1)
- NTRK2 (neurotrophic receptor tyrosine kinase 2)
- OXCT1 (3-oxoacid CoA-transferase 1)
- POLD4 (DNA polymerase delta 4, accessory subunit)
- TCP10L (t-complex 10 like)
- TM4SF1 (transmembrane 4 L six family member 1)
- URI1 (URI1 prefoldin like chaperone)
- ZNF468 (zinc finger protein 468)
- ZSCAN18 (zinc finger and SCAN domain containing 18)
- ZSCAN2 (zinc finger and SCAN domain containing 2)
- ZSCAN5A (zinc finger and SCAN domain containing 5A)
- ZWILCH (zwilch kinetochore protein)
